# GATA1 DELTAN MUTATION MOUSE GSE2433 CREEDSID GENE 980 DOWN

Organism: Mus musculus (genes given as human orthologs)
Source: ChEA3 benchmark signatures
Content: genes that go down after a single transcription factor is knocked out, knocked down or overexpressed (GEO study)

Genes (258):
BAG1, TUBA1B, RPIA, IDH1, SCIN, ASAH1, FEN1, EMB, GPX1, GNS, RNASEH2B, ABCA4, HMGN1, STMN1, CD36, RPS29, CMTM7, SGK1, CHCHD4, SOAT1, UTP20, NDUFA13, NCEH1, POLR2L, NT5DC2,
PNP, DUSP6, RPS6KA1, PPBP, PTMA, GVINP1, RGS19, OXCT1, YBX3, RANBP1, SAT1, ARPC2, GLUD1, ARHGDIB, CNIH1, IGF1, RPLP1, IL33R, CTSZ, ATP6V0C, FCER1G, RAN, ABRACL, LPAR6, TMEM14C,
TFEC, CALR, PABPC1, MAN1C1, CPA3, YBX1, FASN, CCDC92, CIC, CCL2, FABP4, SH3BGRL3, RSAD2, PCNA, PRDX1, ANAPC13, FABP5, PLAC8, ATP5F1A, UQCRB, ARHGDIA, CORO1B, AP3S1, PPAN, ATP6V0E1,
ARL6IP1, CSTB, TOMM5, BZW1, CFL1, MFGE8, RNH1, EFHD2, EIF5A, GNB2, GPNMB, PPIA, MPO, CSF2RBP1, ANKRD13A, LILRB4, COXFA4, MAPKAPK3, TFRC, GSTO1, EIF4G1, FLNA, POLR2A, PA2G4, ATP5F1B,
TXN2, ATP6AP2, VIM, CD5L, CDK4, ATP6V0D1, CTSG, RRS1, CLPTM1L, LSM4, GNL3, HSPA8, H2BC4, CYBA, LIPA, VPS26A, CTSD, RNPEP, ATP6V1A, CTSB, REXO2, MTCH1, HSPD1, VAMP8, TMA7,
CD180, MAPKAPK2, RPGRIP1, CD48, TOR1AIP1, SLC25A45, LAMP1, PPIB, MS4A3, LGALS3, GABARAP, CD34, LITAF, BRI3, LCP1, MACROH2A1, CLEC7A, DCAF13, HINT1, GNAI2, CNN2, CNDP2, CXCR4, ATIC, PRTN3,
MOGS, PEBP1, SRSF9, GCLC, ANXA3, TRIM28, MPEG1, ARPC4, RRAGC, TMSB10, FES, HEXB, H2AX, SELPLG, LAMTOR4, TIMM23, HNRNPA2B1, DEK, PSMB10, MED18, ANPEP, CACYBP, STX5, FNIP2, TNF,
PRG2, HNRNPU, HMGA2, CTSS, NRROS, PNO1, HDC, GUSB, MSRB1, SF3B6, NME2, EMP3, H3-3B, ACTB, RPS27L, LAMTOR1, HNRNPAB, TYROBP, MRPS18B, DEGS1, PGD, YWHAB, COTL1, GZMB, DDX39A,
ATP1B3, SRRT, AKR1A1, MYO1F, MTM1, NR2F6, SUMO2, HMGB1, GNG12, PENK, ARF5, B2M, ATP5MC3, EIF3B, CD69, CBFB, SRM, ATP6V0B, ACTG1, ANXA5, IGFBP4, ARL8B, HACD1, LGALS1, IFITM1,
PSAP, IRF8, CLEC5A, MRPL40, CSF2RB, SDHB, ERP29, RNF128, SMDT1, LPL, CST7, FTH1, HSPE1, EIF4A1, SET, UBC, GPR160, CEBPA, PLD3, SLC25A5, CDKN1C, TOMM6, TUSC1, EGLN2, ATP6V1C1,
AVEN, LMO2, NME1, MAZ, SPI1, C1QBP, MYO1G, SRGN
